LJP005 HEPG2 24H-pelitinib-10
Homo sapiens, Enrichr library LINCS L1000 Chem Pert

Set type: genes differentially expressed after treatment with a drug or compound
Resource: https://clue.io/

Up-regulated or higher (47):
- ABHD4 (abhydrolase domain containing 4, N-acyl phospholipase B)
- ANPEP (alanyl aminopeptidase, membrane)
- BAG3 (BAG cochaperone 3)
- CAPN2 (calpain 2)
- CD40 (CD40 molecule)
- CDKN1A (cyclin dependent kinase inhibitor 1A)
- CLDN8 (claudin 8)
- CRYAB (crystallin alpha B)
- CSRP2 (cysteine and glycine rich protein 2)
- CYP51A1 (cytochrome P450 family 51 subfamily A member 1)
- DDIT4 (DNA damage inducible transcript 4)
- DMTF1 (cyclin D binding myb like transcription factor 1)
- EPHA3 (EPH receptor A3)
- ERP29 (endoplasmic reticulum protein 29)
- FOSL1 (FOS like 1, AP-1 transcription factor subunit)
- FTH1 (ferritin heavy chain 1)
- GCLM (glutamate-cysteine ligase modifier subunit)
- GLS (glutaminase)
- H2BC12 (H2B clustered histone 12)
- H2BC12L (H2B clustered histone 12 like)
- H2BC8 (H2B clustered histone 8)
- HERC5 (HECT and RLD domain containing E3 ubiquitin protein ligase 5)
- HMOX1 (heme oxygenase 1)
- HSPA1A (heat shock protein family A (Hsp70) member 1A)
- HSPB8 (heat shock protein family B (small) member 8)
- KCNN4 (potassium calcium-activated channel subfamily N member 4)
- KRT7 (keratin 7)
- LHFPL2 (LHFPL tetraspan subfamily member 2)
- ME1 (malic enzyme 1)
- MICB (MHC class I polypeptide-related sequence B)
- NEU1 (neuraminidase 1)
- NMRK1 (nicotinamide riboside kinase 1)
- NQO1 (NAD(P)H quinone dehydrogenase 1)
- PAWR (pro-apoptotic WT1 regulator)
- RRAGD (Ras related GTP binding D)
- RSRP1 (arginine and serine rich protein 1)
- SCPEP1 (serine carboxypeptidase 1)
- SERTAD2 (SERTA domain containing 2)
- SLC5A3 (solute carrier family 5 member 3)
- SLC7A11 (solute carrier family 7 member 11)
- SNX11 (sorting nexin 11)
- SQSTM1 (sequestosome 1)
- TGFA (transforming growth factor alpha)
- TUFT1 (tuftelin 1)
- TXNRD1 (thioredoxin reductase 1)
- VAMP8 (vesicle associated membrane protein 8)
- ZNF91 (zinc finger protein 91)

Down-regulated or lower (113):
- C1S (complement C1s)
- IER3 (immediate early response 3)
- COL6A2 (collagen type VI alpha 2 chain)
- HLF (HLF transcription factor, PAR bZIP family member)
- TIMP3 (TIMP metallopeptidase inhibitor 3)
- MXRA5 (matrix remodeling associated 5)
- TLE1 (TLE family member 1, transcriptional corepressor)
- CHN1 (chimerin 1)
- RBM3 (RNA binding motif protein 3)
- ESR1 (estrogen receptor 1)
- SPTBN1 (spectrin beta, non-erythrocytic 1)
- SERPIND1 (serpin family D member 1)
- LAPTM4B (lysosomal protein transmembrane 4 beta)
- SERPINF1 (serpin family F member 1)
- COL3A1 (collagen type III alpha 1 chain)
- SPARCL1 (SPARC like 1)
- EMP1 (epithelial membrane protein 1)
- MAP7 (microtubule associated protein 7)
- COL6A3 (collagen type VI alpha 3 chain)
- SDC2 (syndecan 2)
- TCF4 (transcription factor 4)
- RELN (reelin)
- DUSP6 (dual specificity phosphatase 6)
- GYG2 (glycogenin 2)
- ERBB2 (erb-b2 receptor tyrosine kinase 2)
- ASPH (aspartate beta-hydroxylase)
- IFITM1 (interferon induced transmembrane protein 1)
- PEG3 (paternally expressed 3)
- FGB (fibrinogen beta chain)
- GNAS (GNAS complex locus)
- CD93 (CD93 molecule)
- C4BPA (complement component 4 binding protein alpha)
- SLC24A3 (solute carrier family 24 member 3)
- HNMT (histamine N-methyltransferase)
- TM4SF1 (transmembrane 4 L six family member 1)
- EDEM1 (ER degradation enhancing alpha-mannosidase like protein 1)
- CALD1 (caldesmon 1)
- GRIA2 (glutamate ionotropic receptor AMPA type subunit 2)
- SORBS1 (sorbin and SH3 domain containing 1)
- ASPN (asporin)
- SEC23A (SEC23 homolog A, COPII component)
- RNASE4 (ribonuclease A family member 4)
- ADH1B (alcohol dehydrogenase 1B (class I), beta polypeptide)
- C5 (complement C5)
- MYLK (myosin light chain kinase)
- SRSF6 (serine and arginine rich splicing factor 6)
- FGA (fibrinogen alpha chain)
- WFDC2 (WAP four-disulfide core domain 2)
- C3 (complement C3)
- ROBO1 (roundabout guidance receptor 1)
- TSPAN7 (tetraspanin 7)
- CTNNB1 (catenin beta 1)
- CXCL8 (C-X-C motif chemokine ligand 8)
- CIRBP (cold inducible RNA binding protein)
- PKIG (cAMP-dependent protein kinase inhibitor gamma)
- COL1A1 (collagen type I alpha 1 chain)
- FABP1 (fatty acid binding protein 1)
- GJA1 (gap junction protein alpha 1)
- DPYSL2 (dihydropyrimidinase like 2)
- CTSK (cathepsin K)
- CD99 (CD99 molecule (Xg blood group))
- GPC3 (glypican 3)
- TGFBR2 (transforming growth factor beta receptor 2)
- THBS2 (thrombospondin 2)
- MMD (monocyte to macrophage differentiation associated)
- F12 (coagulation factor XII)
- PDIA4 (protein disulfide isomerase family A member 4)
- MGP (matrix Gla protein)
- LRIG1 (leucine rich repeats and immunoglobulin like domains 1)
- HEBP2 (heme binding protein 2)
- LEF1 (lymphoid enhancer binding factor 1)
- MARCKS (myristoylated alanine rich protein kinase C substrate)
- DCN (decorin)
- MRPS16 (mitochondrial ribosomal protein S16)
- DNAJC12 (DnaJ heat shock protein family (Hsp40) member C12)
- DMAC2L (distal membrane arm assembly component 2 like)
- LUM (lumican)
- RBP4 (retinol binding protein 4)
- SELENOP (selenoprotein P)
- FILIP1L (filamin A interacting protein 1 like)
- EIF2S3 (eukaryotic translation initiation factor 2 subunit gamma)
- DEPP1 (DEPP autophagy regulator 1)
- DLC1 (DLC1 Rho GTPase activating protein)
- COL5A2 (collagen type V alpha 2 chain)
- MMP11 (matrix metallopeptidase 11)
- ITIH2 (inter-alpha-trypsin inhibitor heavy chain 2)
- NPY1R (neuropeptide Y receptor Y1)
- CDK1 (cyclin dependent kinase 1)
- SUCLG2 (succinate-CoA ligase GDP-forming subunit beta)
- PRDX4 (peroxiredoxin 4)
- APOH (apolipoprotein H)
- TSPAN13 (tetraspanin 13)
- FGG (fibrinogen gamma chain)
- LTBP1 (latent transforming growth factor beta binding protein 1)
- LXN (latexin)
- EFNA1 (ephrin A1)
- RRM2 (ribonucleotide reductase regulatory subunit M2)
- HP (haptoglobin)
- ETS2 (ETS proto-oncogene 2, transcription factor)
- NR2F1 (nuclear receptor subfamily 2 group F member 1)
- VCAN (versican)
- AGT (angiotensinogen)
- ELP1 (elongator acetyltransferase complex subunit 1)
- TOP2A (DNA topoisomerase II alpha)
- NRN1 (neuritin 1)
- LRRC17 (leucine rich repeat containing 17)
- TNS3 (tensin 3)
- LGR5 (leucine rich repeat containing G protein-coupled receptor 5)
- IGFBP1 (insulin like growth factor binding protein 1)
- COL1A2 (collagen type I alpha 2 chain)
- COL15A1 (collagen type XV alpha 1 chain)
- CP (ceruloplasmin)
- MYB (MYB proto-oncogene, transcription factor)
